Organism: Mus musculus
Source: Enrichr library RNAseq Automatic GEO Signatures Mouse
Set type: genes differentially expressed between conditions of a GEO RNA-seq study

Up-regulated or higher (250):
1110002E22Rik 2210409E12Rik 2610318N02Rik Adamtsl5 Aff2 Aif1l Ajuba Ankrd1 Ano1 Ano3 Arhgap22 Arhgap36 Arhgef5 Arrb1 Bnc1 Ass1 Atf7ip Bdnf Bst1 C1qtnf3 Cables1 Cacnb2 Cap2 Cbarp Cbx3-ps7
Ccdc68 Ccdc9b Ccn1 Ccn2 Ccnd1 Cd24a Cd59a Cd6 Cd80 Cdh10 Cdh13 Cdh15 Cdh4 Cdhr1 Cdkn1a Cfh Cgnl1 Chrnb1 Cldn3 Cnn1 Col7a1 Cpe Crim1 Crip2 Csn3
Ctnnd2 Cxadr Cxcr6 Cyp2s1 Dcbld2 Dcx Des Diras2 Dmd Doc2b Dusp1 Dusp3 Dusp6 Ece1 Edn1 Efnb2 Egln3 Elavl4 Elobl Entpd1 Ephx1 Erfe Etfbkmt Ezr F11r
Fam107b Fbln5 Fgd3 Fgf13 Fgf5 Fhl1 Filip1l Flt1 Flt4 Frmd5 Fry Fstl3 Fxyd5 Gatm Gcnt2 Gcnt4 Gdf15 Gdpd5 Ggct Gm10705 Gm13288 Gm20775 Gm28635 Gm6565 Gm7332
Gm7887 Gpr50 Gpr85 Grhl3 H2bc27 Hey1 Hipk2 Htr1b Htr2a Ier3 Ifi209 Igsf9 Il6ra Inhba Inhbb Itga4 Itih4 Jam2 Kansl2-ps Kit Klf5 Krt18 Krt80 Lama5 Ldoc1
Lgi1 Lhx9 Lif Lims2 Ly6c1 Map3k7cl Mbd1 Mc2r Mc5r Mcam Mecom Meioc Mtus2 Muc13 Myh7 Nbea Ncoa4 Neb Nes Neto2 Neurl1b Nhsl3 Nkd2 Nmnat2 Npnt
Nr1d1 Nr4a1 Nrg1 Nsg1 Ntn4 Nup62cl Nxf7 Ociad2 Parm1 Pcbp3 Pcdh1 Pcdh17 Pcdh20 Pde3a Pianp Pkia Pla1a Pla2g7 Plau Plaur Plekha6 Pls3 Pmaip1 Podxl Prr32
Ptgs2 Ptk2b Ptprk Ptprz1 Rab11fip1 Rab27b Rab3b Rab3c Rap1gap Rasal1 Rassf3 Rcan2 Rell1 Resf1 Ret Rnf128 RP24-560O24.2 Samd5 Scn9a Scube3 Sema3a Sema3e Sema4f Serinc2 Serpinb9
Serpinb9b Serpine1 Smoc1 Sox11 Spred3 Sprr1a St6gal1 St6galnac2 Stag3 Stmn2 Stom Sulf1 Sult4a1 Syn1 Synpo2 Syt14 Tbc1d2 Tceal7 Tcf24 Tcfl5 Tdrd9 Tent5b Tgtp1 Tgtp2 Thbs1
Thsd4 Thy1 Tinagl1 Tll1 Tmem151a Tmem151b Tmem200a Tmem37 Tmtc1 Tmtc4 Tnfrsf11a Tnfrsf11b Tnfrsf22 Tnfrsf23 Tpd52l1 Trank1 Trim24 Trpa1 Ttc39b Ttc9 Tuft1 Uchl1 Vgll3 Zfp972 Zkscan2

Down-regulated or lower (250):
Agtr2, Abi3bp, Snorc, Zfp395, Lpar1, Ccl6, Pax1, Map1a, Rassf2, Lhfpl2, Bmp7, Niban1, Bmper, Gm9843, Il1r1, Pcsk5, Cnmd, Lypd1, Mme, Fbln7, Aldh6a1, Ppdpf, Ebf3, Bcat2, Igfbp4,
Col6a6, Srpx2, Kitl, Enox1, Gas1, Col9a2, Ddx41, Emx2, Olfml3, Tm7sf2, Ints6l, Matn1, Sfrp2, Angpt4, Col27a1, Abcd1, Il1rl2, Col11a2, Mvd, Tbl2, Itm2a, Lpar4, Slc40a1, Il11ra1, Serpina3c,
Zfp521, Cxcl5, Steap3, Igf1, Angpt1, Kcns1, Dpt, Myo1f, Scly, Lgals12, Pappa2, Matn2, Tln2, Cldn19, Rnf144a, Pi15, Meox1, Gchfr, Pcdh18, Dhcr7, Cavin3, Tspan13, Pagr1a, Angptl1, Hapln1,
Rab3il1, Epyc, Penk, Xylt1, Tgfbr3, Sqor, Gm3375, Gm28661, Pccb, Meltf, Fam167a, Mia, Ucma, Hpgd, Ctsk, Hfe, Lyz2, Tek, Col2a1, Podnl1, Sfrp1, Slc2a6, Plpp3, Ncoa4-ps, Gm29667,
C4b, Itga10, Clec3a, Gpr88, Gm28437, Itga9, Isoc1, Mvk, Tbx15, Slc1a5, Spc24, Mrap, Col9a1, Pdp1, Il1rn, Hoxa10, Gm8276, Dbi, Omd, Slc43a1, Sema5a, Kcnip3, Aldh1a3, Tbx18, Hoxc10,
Gcat, Hoxa7, Ccl9, Fkbp11, Wnt16, Rab11fip4, Hmgcs1, Sned1, Fndc4, Lnx1, Rtl3, Nrk, Pla2g5, Pced1a, Dram1, Grm1, Zfp518a, Srpx, Efnb1, Pcyt1b, Chad, Lcp1, Zfp385b, Acat2, Tmem26,
Matn3, Rab32, Gale, Cebpa, Adamtsl3, Phyhip, Ebf1, Psd4, Opn4, Crocc2, Zfp423, Rpl10a, Enpp2, Kmt5c, Ptn, Lgi2, Ldlrad3, Hmgb1-ps6, Porcn, Echs1, Sybu, Rpl37rt, Tmem45a, Agt, Rpl36,
Gm4149, Gas7, Shroom3, Olfml1, Tspan18, Slc27a6, Tmem258, Scara5, Gm8534, Gsta4, Col9a3, Ggt7, Zim1, F3, C1qb, Emb, S100a16, Islr, Hid1, Adam23, Mettl17, Col14a1, Chchd5, Oxct1, Ptgfr,
Hhip, Sec16b, Stab1, Gatb, Alpl, Hp, Clmp, Mafb, Trabd2b, Mest, Lpl, Lrp4, Slc5a3, Nrp2, Lrp6, Sorbs2, Vcan, Mtarc1, Gfra4, Slc1a3, Hoxa9, Armh4, Acvr2a, Plekhg4, Col11a1,
Asrgl1, Fntb, Wnt7b, Dnm1, C1qtnf7, Ppp1r3c, Ksr1, Panx3, Chrdl1, Tent5a, Gstm2, Rgcc, Fzd4, En1, Nptx1, Comp, Ptgir, Ggt5, Itga1, Ppp1r1b, Itih6, Cped1, Klhl33, Hacl1, Zfp385c

Set: Senp6 Ocp Maintenance GSE102856 1
Study: GSE102856
